Gene set: palbociclib_NCI-H1792
Species: Homo sapiens
Database: Harmonizome dataset Tahoe Therapeutics Tahoe 100M Perturbation Atlas
Description: palbociclib perturbation in NCI-H1792 cell line (Tahoe Therapeutics)
Set type: drug perturbation
Association: gene-drug perturbation associations by differential expression of gene following drug perturbation
Measurement: gene expression by RNA-seq

Increased expression (100):
FN1 AKAP12 SERPINE1 CAMK1D PDE4D GRB10 ITPR1 IGFBP3 LOX TMSB10 ABTB2 VIM FAM20C NAV2 LOXL2 NHS ANKRD28 CDH13 CD44 P4HB PITPNC1 FAM107B MAGI2 TRIO HMGA2
SMAD3 NFATC2 CA12 SEPTIN9 GAPDH PLOD2 PGK1 RAI14 AHNAK SLC6A6 LRRFIP1 KCNMA1 HIPK2 TGFB1 FBN1 PSD3 CXCL8 LOC112694756 GPRC5A ITGA2 SYT1 SERPINE2 ADAMTS14 BACE2 PFKFB3
SQSTM1 MAML3 STC1 ATXN1 GBE1 GFPT2 SHB DOCK5 MSRB3 TIMP1 SVIL SIPA1L1 PARP14 MAP1B EIF1 PAPPA MEF2A CACNA2D3 NDRG1 HLA-B RNF213 ITGA5 FOSB ENO1 PLIN2
PLEC LHFPL2 NPAS2 EMP1 PPP1R15A AGAP1 EGFR EZR LRMDA PHLDA1 LDHA PFKP SYNJ2 LPP JUN ANGPTL4 ZSWIM6 SLC5A3 EXT1 NRG1 EHBP1 SRRM2 ATP2B1 PRKCA NAV1

Decreased expression (100):
NAMPT, HIF1A, RBM39, ELL2, TFPI, ITGB1, PTPN12, USP34, GOLGA4, HSPA5, RPS2, HSP90B1, RICTOR, CTNND1, UBA6, NPC1, PELI1, ITCH, SPAG9, KMT2C, ACTR2, SS18, TAF1D, MT2A, GPAT3,
PPFIBP1, ARID4B, NIPBL, PCNX1, UGCG, SBF2, DNAJC1, PIK3C2A, LRRFIP2, NCOA7, PTBP2, B4GALT5, PHIP, NEK7, COG5, CCNL1, XPO1, MIS18BP1, MAP3K2, STK38L, SRP54, STRN3, PUM2, RBM25, PRRC2C,
PPP2R5E, LUC7L3, AGFG1, ACTR3, BCLAF1, CAPZA1, MSN, JAK1, NUCKS1, ARID5B, AHR, SREK1, ZFC3H1, OGA, TM9SF3, HELZ, BASP1, PNISR, JMJD1C, HAS2, ATP13A3, USP3, PTMA, KTN1, HNRNPH1,
RNF145, FAM3C, MARCHF6, NPM1, HSP90AB1, YBX3, RASA2, UBXN4, SEPTIN7, ZFAND6, LUC7L2, SUCO, MAP4K4, MNAT1, FOXJ3, RNF149, PDE8A, CLTC, CDK17, SPRED1, NEMF, PNN, ARHGAP5, CDC73, ROCK1
